Set: NR5A2 knockdown 96h A549
Species: Homo sapiens
Database: Enrichr library L1000 Kinase and GPCR Perturbations
Set type: genes differentially expressed after knockdown, knockout, mutation or overexpression of the named gene
Resource: https://clue.io/

Up-regulated or higher (300):
RPA4 SCNN1G FGF22 IFT70A IFNA7 SLC13A1 FAM117A SPICE1 BBLN ANXA10 DMC1 GPX5 SCIN GAD2 LATS1 ZNF493 LCOR ELP6 C1orf54 CDH7 ZNF287 GFRA1 S1PR5 RNF115 CNGB3
GEMIN8 VHL HOXA6 SH3BGR GUCA1A DYSF INAVA PLIN2 ZNF214 IFT122 KRT12 GJB5 BSG DKFZP547G183 ADORA2B AOC4P P2RY4 REN LINC00342 MAGIX GTF2F2 YIPF4 CA5B CD68 MTRF1L
PDE6A SYNM NCKAP1 RRN3P1 PLA2G2E WSCD1 SSH3 CNOT4 WRNIP1 GUCY2D SLC6A9 RPS6KA6 FOXB1 SYN3 TNRC6B NALF2 SLITRK2 NF2 EDN2 C5AR2 TRIM48 RNF170 TTC22 NDST4 HIC2
CSH2 PEX5L MMACHC ZNF221 GH2 PPY2P ETV6 CTAGE11P TXNIP DOC2A ZXDB HTR7P1 ACTN3 ADCY10 TMEM177 NME8 DTNA ZNF471 FTO SMC6 VPS53 DRD1 GOLGA6A KCTD3 UNC13A
CEP152 PREX2 RNASE1 NCOA1 CFAP44 ZNF155 ZNF205-AS1 ALMS1 ADAM18 NPEPL1 BTG4 LOC100294145 PPP1R12B GRIK3 ANKFY1 MYO15A PCDH11Y TAS2R14 CRYBB1 CHMP5 CARD9 FLJ11292 VN1R1 ATP1A2 PSG3
RGS5 GRIA3 FZD8 CNOT2 NOX3 HNRNPC ACTMAP RFC1 DIP2A OMG VSX1 HIPK1 QTGAL DELEC1 LOC92249 RIT2 ALOX15 HOXB8 GABRG2 NCKIPSD ZBED4 OR2B2 PNMT TREX2 ASMTL-AS1
OR7C1 ADAMTS20 TCP10L3 WDR45B NHERF4 TTLL1 GPR50 DNAI1 TNNI3K HYAL4 SUN1 EFCAB6 ZNF160 OR3A1 NDUFA6 TMEM161A PRMT8 MYH1 PDE12 STRN DLGAP2 MATN1 ARHGEF15 CDON CNKSR2
BCL2L2 HSD17B2 EYA3 EZH1 TBX6 TEX15 SLC25A30 FAM224A OR2B6 SPACA1 RPS2P45 ADCY9 PRAMEF11 AKAP3 COQ8B PDGFD PCCA TMEM151B SLC16A8 KCNV1 RBM26 WNT2B RPL26 SLC52A1 CSN2
H3C6 FGF2 RPL13 GPR85 RYR3 PURG MAG MAP1S IDH2 NRSN2 TRPC7 GPR6 PSG6 DYNC2I1 BTF3 PCDH11X CDHR2 RAB33A GNG4 CCZ1B TAS2R7 SEC14L4 CHAT B3GALT5 GALR1
CSNK1D EML2 THOC5 GABRA6 APBB1IP OSGIN2 ZNF362 LPCAT4 RIOK3 PRY TNP2 TTLL5 TBC1D1 BTRC BFSP1 RIBC2 ASB4 NSUN7 NAP1L2 OR2H2 LOC157562 GRM7 MRPL41 UBQLN4 SEPTIN4
NR2E1 FOS TBX1 KCNN3 PADI2 SOX17 HYDIN PGR COPE IL22RA1 CLTCL1 HTR4 HEXA-AS1 KIR3DX1 DLEC1 MGC12488 CAT ANKRD34C KIAA0930 GYG2 HRH4 UPF1 TMEM74B LOC100130331 CD84
LPAR4 RBM12B-AS1 IFRD1 TGFB2 IGFBP7 PRUNE2 MYO1F SPAG11A FRMPD4 PNO1 ADCY2 AFF2 RFPL1S RGS3 ZNF721 RUNX2 WSCD2 SLC35E3 LRRC19 OR6A2 DDX3X IL15RA TRAF3IP2 ETV3 BTC

Down-regulated or lower (300):
NBR1, SPOUT1, STUB1, ALKBH1, PXMP4, LINC01711, TTC4, PARP4, MTG1, STOML2, TGFBRAP1, BAD, ALKBH4, NUFIP1, NCKAP1L, CFAP70, CYP3A43, MARCKSL1, API5, ANXA2P1, SLC35C1, BCL10, RPL3, CDC25C, CDK5RAP2,
SRP19, POGLUT1, RPL7A, ATF6B, ARMC6, OXT, LMO1, SPAG5, LMO7, RABIF, GUCA1B, TNP1, POLB, TYW2, WDR55, PCF11, CUZD1, ACTG1, CTDP1, RNF34, MPHOSPH10, ARFRP1, DUS1L, RBM4B, MYO7A,
POM121, BORCS8, SLC24A1, MARK2, RAD54L2, CCL13, H2BC3, UBOX5, SLC68A1, LOC647070, LEF1, TROAP, NUP107, SETD4, KANK2, LTN1, MATK, PLAUR, THAP10, AFG2B, NUDT13, GPR20, TP53TG5, DCAF15, TEFM,
RECQL5, NDRG3, CNNM3, HAP1, SPIB, NT5DC2, MOSPD3, GHR, FEN1, COLQ, H4C1, POT1, AASS, CASP6, EIF4G2, MEX3D, SMURF1, SLCO1B1, STAT1, NAP1L4, ZDHHC6, PNMA2, ROS1, NDUFAF7, LEPROTL1,
PKP3, TAFAZZIN, PACS2, TBCCD1, CTSL, ARMC8, SAP30L, CDCA8, ZNF142, KLF5, PORCN, MAPRE3, WDR74, PSMC3IP, SLC31A1, ABI2, PEX16, RRM1, CAMTA2, TRPM4, DSPP, TRIB3, ENG, PCYOX1, RPS10,
FNBP4, GOSR2, C1orf50, RPS15, GAPDH, RCE1, KDM4D, CDC37L1, KLHL20, SASH3, ERBB3, SH3BP1, AMN, GLP1R, ASTE1, SLC6A16, MGMT, IMPG2, TRAK2, ANTXR1, BET1, HIVEP3, TWF2, SS18L1, TRIM25,
C1S, MICU1, LOC254896, CAPZB, RFC5, TCF15, MAPK11, BBS7, METTL2B, SOX1, ZGPAT, STK16, ZNF672, SUZ12, OAS3, IBA57, C1orf159, DBN1, RAP1B, SPSB3, TRAF2, TEX261, CYREN, GRTP1, TMPRSS5,
CALU, TCL1A, OPRL1, PCBP3, GRIK5, EBP, CLDN16, BBS4, CENPO, ETV7, HK1, WNT8B, CD37, PFKM, METTL13, FANCC, PDE11A, OSGEPL1, KCNK10, SPATA31C2, GFER, KLHL28, RPL28, DNAJC9, RPLP1,
NFX1, ATP1A3, FEZ2, GRAMD4, IKZF4, DOCK2, TMEM185B, CIC, MYCBP2, H2AC14, SNRPC, HDC, EXTL3, ACTL7B, BAG6, TOP3A, TCL6, ACOX3, BTK, TINF2, SUPT20H, AUNIP, KCTD17, DUX1, BNIP1,
UBE4A, ZNF787, SRSF8, TELO2, ZFPL1, MARS1, PLCB2, TBC1D13, KIFC1, CRLF3, CCR10, FAM162A, GLRX3, CELSR3, CYTH1, SNRNP35, RMND5B, ZBTB14, COPG1, COL7A1, NET1, INKA2, STAT2, WDR73, CHAF1B,
SMG6, ZNF768, CYP20A1, BIRC5, S100A13, ZPR1, SNX4, PRR3, DPF2, GNAS, RPS6KB2, SEC24C, SOX4, SSX3, MON2, C1orf35, F12, PLCG1, GPR45, APTX, CST8, COX8A, RPL24, CCSER2, DVL3,
RBL2, LFNG, PIK3R4, FBXO22, EPN1, ASF1B, CPS1-IT1, MAP2K6, MBOAT7, NOL9, ARF6, RAC3, KYAT1, TIMM22, SPHK1, CLDN15, MAP4K2, ZNF428, GPN3, EIF5B, MKS1, INTS14, FMO5, KARS1, FURIN
